Colforsin
Homo sapiens, Enrichr library LINCS L1000 Chem Pert Consensus Sigs

Set type: genes differentially expressed after treatment with a drug or compound
Resource: https://maayanlab.cloud/sigcom-lincs/#/Download

Up-regulated or higher (244):
AKR1C3 ALG6 ANKRD46 ARGLU1 ARPP21 ATP1B3 ATP2A3 ATP5MC3 ATP6V1D ATR BASP1 BCL11A BHLHE41 BID BTBD1 CA2 CBFA2T3 CCDC85B CCNB1 CCNL1 CD320 CD38 CD40 CD55 CDKN1C
CEMIP CHST1 CHST2 CKS2 CLCA2 CLEC2B COL7A1 COLEC11 COX7A1 COXFA4L2 CP CPB1 CSTA CXCL1 CXCL12 CXCL5 CXCL8 CYBA CYCS DDX3X DGKZ DHDDS DLD DLK1 DNAJB9
DNM3 DOCK9 DSC3 DSE DSG3 DYNC1I1 EEF1A2 EGLN3 EIF5 ELP1 EMC7 ENO2 ERMP1 EVI2A FA2H FABP5 FCER1A FGL2 FKBP11 FKBP1B FKBP4 FXYD3 GALNT1 GCLM GJA1
GLA GNG11 GOLGA8A GOLT1B GPX2 GSTA4 GZMB HBB HCLS1 HK2 HLA-E HLA-F HOXA10 HOXC6 HSPA14 HSPA2 HSPA8 ID1 IFRD2 IGFBP4 IKZF1 IPO13 IRF4 IRS1 IRS2
ISCA1 ITGAE ITM2C JUNB KAZN KCNK3 LAMP5 LARP4 LCN2 LDLRAP1 LEF1 LRRC8B LUM LXN LYPD3 LYZ MAP3K5 MAPKAPK5 MB MDN1 MLLT3 MLPH MMP12 MNDA MOB4
MPPED2 MRPS30 MSL1 MUC4 MUC5B MYBPC1 MYRF NGLY1 NID2 NMU NNMT NPTX2 NR4A2 NTS OLFM1 OPN3 ORC5 P3H2 PACSIN3 PCCB PEG3 PERP PEX11A PF4 PIEZO1
PIGH PIM2 PLA2G2A PLAC8 PLK2 PLOD2 PLXNC1 POU2AF1 PPBP PRAME PRKAR2B PRKCQ PSD3 PSMA3 PSMD6 PTPRE PTS QPCT RAB5IF RBP1 RER1 REXO2 RGS2 RNF130 RRM2
RTN2 S100A7 S100A8 S100A9 S100P SELENOT SEMA3C SERINC5 SERPINB5 SERPINB9 SGK1 SIK1 SIM2 SLC1A1 SLC23A2 SLC25A14 SLC25A4 SLC2A1 SLC38A2 SLC39A6 SLIRP SMC1A SOD2 SPCS1 SRGN
STAR STC1 STEAP1 STIMATE STMN2 SUSD4 TAP1 TBC1D4 TCF4 TCP1 TDO2 TESC TFAP2C TFF1 TFRC TGFBI TMEM14A TMEM14B TMEM168 TMEM45A TMEM70 TMSB15A TPBG TPD52L1 TPM4
TSPAN13 TSPAN8 TSPO TUBB4A TXNDC9 TXNL1 TXNL4A TYMP UBE2S UQCRFS1 VLDLR VSNL1 WDR7 WNT5A WSB2 ZBTB1 ZDHHC17 ZNF106 ZNF331

Down-regulated or lower (245):
A2M, ABCC6, ACE2, ACOT9, ACTA2, ACTB, ACTG2, ADAM9, ADD1, ADGRG6, ADH1B, ADIRF, AGT, AHNAK2, AIDA, AK4, ALDH1A2, ALDH1A3, ALDH6A1, ALDOB, ANXA11, ANXA2, AOC3, AP2B1, APOA1,
APOD, APOM, AQP1, AREG, ARHGAP29, ASPN, BAG3, BBOX1, BCHE, BHMT, BMP2, CAMK2N1, CANT1, CAPG, CAPN2, CAST, CCL19, CCNG2, CD81, CD99, CDC42EP3, CETN2, CHMP4A, CKB, CLU,
COL4A3, COL9A2, COMP, CPM, CR2, CRISPLD2, CRYBG1, CSRP1, CTDSPL, CTSH, CX3CL1, CXCL14, CYP1A1, CYP27A1, CYP51A1, DCUN1D4, DDAH1, DDX3Y, DEFB1, DKK1, DPT, DPYS, DUSP6, ECM1, EFEMP1,
EIF1AY, ELF3, EMP1, EPHA3, ESD, F3, FABP1, FABP4, FAR2, FAXDC2, FBLN1, FBN2, FERMT2, FGFR1, FKBP5, FN1, FOLR1, FOSL1, FXYD2, G0S2, GALNT6, GATA6, GDF15, GEM, GGT1,
GMPR, GNAS, GPRC5A, GPX3, GSDME, GUCY1A1, HDAC9, HEATR1, HERC5, HMGCS1, HPD, HSPB8, IFI27, IFI44L, IFI6, IFIT1, IFIT2, IFIT3, IFIT5, IGFBP6, IL1A, IL1RAP, IL6R, INHBA, ITGBL1,
KANK2, KDM5D, KHDRBS3, KLF6, KLF7, KLF9, KLK11, KRT18, LAP3, LGALS1, LGALS3, LGALS3BP, LIF, LOXL1, LPL, LPP, LRRC17, LTBP1, LYPLA1, MAP2, MAP3K1, MAP4K4, MEIS2, MFAP4, MGLL,
MGP, MME, MSMO1, MX1, MXRA5, MYH11, NES, NFIB, NID1, NKX3-1, NT5E, NUCKS1, NVL, OASL, OLR1, PAH, PALLD, PAPSS1, PBLD, PCK1, PCOLCE2, PDGFC, PDLIM1, PEG10, PHLDA1,
PLA1A, PLEKHF2, PRELP, PRKAA1, PSMF1, PTN, RABGAP1L, RBPJ, RBPMS, RHOC, RIPK2, RNASE1, RP2, RPS4Y1, RRAGC, RSAD2, S100A10, SCRG1, SDC4, SERPINE1, SFTPA2, SH3TC1, SIRT3, SLBP, SLC3A1,
SLC75A1, SLCO4C1, SLIT2, SNX7, SORBS3, SOX9, SP110, SPARC, SPATS2L, SPINK1, SPINK2, SPRED2, SQLE, SRC, SRPX, STXBP2, SYNM, TACSTD2, TANK, TBC1D1, TENT5A, TFPI, TGFB1I1, TGFB3, TGFBR2,
TIMP3, TLR4, TNFRSF12A, TNIP1, TNS1, TPSAB1, TPSB2, TSPAN3, TSPAN4, TUBB6, TXNIP, UBB, USP9Y, VDAC1, WBP4, WDR1, WEE1, WWTR1, ZNF91, ZYX
